# Plicamycin_NCI-H2347

Organism: Homo sapiens
Source: Harmonizome dataset Tahoe Therapeutics Tahoe 100M Perturbation Atlas
Set type: drug perturbation
Association: gene-drug perturbation associations by differential expression of gene following drug perturbation
Measurement: gene expression by RNA-seq

Plicamycin perturbation in NCI-H2347 cell line (Tahoe Therapeutics)

Increased expression (100):
- PTMA (prothymosin alpha)
- HSP90AB1 (heat shock protein 90 alpha family class B member 1)
- MSN (moesin)
- MYH9 (myosin heavy chain 9)
- TMSB4X (thymosin beta 4 X-linked)
- VEGFA (vascular endothelial growth factor A)
- GRB10 (growth factor receptor bound protein 10)
- RPS12 (ribosomal protein S12)
- PGK1 (phosphoglycerate kinase 1)
- SEMA3B (semaphorin 3B)
- RPLP0 (ribosomal protein lateral stalk subunit P0)
- PCBP2 (poly(rC) binding protein 2)
- HNRNPA1 (heterogeneous nuclear ribonucleoprotein A1)
- RNF145 (ring finger protein 145)
- DSPP (dentin sialophosphoprotein)
- RPL3 (ribosomal protein L3)
- RPS18 (ribosomal protein S18)
- FAM13A (family with sequence similarity 13 member A)
- EEF1A1 (eukaryotic translation elongation factor 1 alpha 1)
- TPM3 (tropomyosin 3)
- HMGN2 (high mobility group nucleosomal binding domain 2)
- KRT18 (keratin 18)
- SLC2A1 (solute carrier family 2 member 1)
- SQSTM1 (sequestosome 1)
- RAI14 (retinoic acid induced 14)
- TMF1 (TATA element modulatory factor 1)
- RSRC2 (arginine and serine rich coiled-coil 2)
- ENO2 (enolase 2)
- PPP1R15A (protein phosphatase 1 regulatory subunit 15A)
- P4HA1 (prolyl 4-hydroxylase subunit alpha 1)
- PPP1R15B (protein phosphatase 1 regulatory subunit 15B)
- HMGA1 (high mobility group AT-hook 1)
- FOSL1 (FOS like 1, AP-1 transcription factor subunit)
- CLIP4 (CAP-Gly domain containing linker protein family member 4)
- GOLGA4 (golgin A4)
- MYL6 (myosin light chain 6)
- HNRNPU (heterogeneous nuclear ribonucleoprotein U)
- CBX3 (chromobox 3)
- PICALM (phosphatidylinositol binding clathrin assembly protein)
- SET (SET nuclear proto-oncogene)
- HDGF (heparin binding growth factor)
- GNPDA1 (glucosamine-6-phosphate deaminase 1)
- AKAP12 (A-kinase anchoring protein 12)
- HSPD1 (heat shock protein family D (Hsp60) member 1)
- RPL7 (ribosomal protein L7)
- CALR (calreticulin)
- CTSA (cathepsin A)
- PDLIM5 (PDZ and LIM domain 5)
- CANX (calnexin)
- CTBP2 (C-terminal binding protein 2)
- MATR3 (matrin 3)
- CCNL1 (cyclin L1)
- ISG15 (ISG15 ubiquitin like modifier)
- ADM (adrenomedullin)
- HILPDA (hypoxia inducible lipid droplet associated)
- BZW1 (basic leucine zipper and W2 domains 1)
- DNAJC5 (DnaJ heat shock protein family (Hsp40) member C5)
- HMGB2 (high mobility group box 2)
- EIF5 (eukaryotic translation initiation factor 5)
- AHDC1 (AT-hook DNA binding motif containing 1)
- CCNG2 (cyclin G2)
- F3 (coagulation factor III, tissue factor)
- MIER1 (MIER1 transcriptional regulator)
- GPBP1 (GC-rich promoter binding protein 1)
- PTP4A2 (protein tyrosine phosphatase 4A2)
- UBA6 (ubiquitin like modifier activating enzyme 6)
- TOP1 (DNA topoisomerase I)
- YWHAG (tyrosine 3-monooxygenase/tryptophan 5-monooxygenase activation protein gamma)
- DSTN (destrin, actin depolymerizing factor)
- HELZ (helicase with zinc finger)
- CNN3 (calponin 3)
- SOD2 (superoxide dismutase 2)
- RANBP1 (RAN binding protein 1)
- ANP32B (acidic nuclear phosphoprotein 32 family member B)
- PDS5A (PDS5 cohesin associated factor A)
- FDPS (farnesyl diphosphate synthase)
- MAP4K4 (mitogen-activated protein kinase kinase kinase kinase 4)
- TMBIM6 (transmembrane BAX inhibitor motif containing 6)
- CD46 (CD46 molecule)
- COPB1 (coat protein complex I subunit beta 1)
- SOX4 (SRY-box transcription factor 4)
- UBE2B (ubiquitin conjugating enzyme E2 B)
- ERRFI1 (ERBB receptor feedback inhibitor 1)
- EIF4G2 (eukaryotic translation initiation factor 4 gamma 2)
- ERO1A (endoplasmic reticulum oxidoreductase 1 alpha)
- PSMA6 (proteasome 20S subunit alpha 6)
- MCL1 (MCL1 apoptosis regulator, BCL2 family member)
- GADD45A (growth arrest and DNA damage inducible alpha)
- RPS7 (ribosomal protein S7)
- HNRNPH1 (heterogeneous nuclear ribonucleoprotein H1)
- NACA (nascent polypeptide associated complex subunit alpha)
- RPS17 (ribosomal protein S17)
- GPX4 (glutathione peroxidase 4)
- CCNY (cyclin Y)
- RPL37A (ribosomal protein L37a)
- NUP58 (nucleoporin 58)
- TSC22D2 (TSC22 domain family member 2)
- CYP51A1 (cytochrome P450 family 51 subfamily A member 1)
- PPP4R1 (protein phosphatase 4 regulatory subunit 1)
- ELP2 (elongator acetyltransferase complex subunit 2)

Decreased expression (100):
- GAPDH (glyceraldehyde-3-phosphate dehydrogenase)
- HSPA5 (heat shock protein family A (Hsp70) member 5)
- FN1 (fibronectin 1)
- UBC (ubiquitin C)
- ITGA2 (integrin subunit alpha 2)
- ACTG1 (actin gamma 1)
- TMSB10 (thymosin beta 10)
- ASPH (aspartate beta-hydroxylase)
- FTL (ferritin light chain)
- TM4SF1 (transmembrane 4 L six family member 1)
- ANXA2 (annexin A2)
- DCBLD2 (discoidin, CUB and LCCL domain containing 2)
- AHNAK (AHNAK nucleoprotein)
- NDRG1 (N-myc downstream regulated 1)
- ELL2 (elongation factor for RNA polymerase II 2)
- TPT1 (tumor protein, translationally-controlled 1)
- LMO7 (LIM domain 7)
- RPL23 (ribosomal protein L23)
- ALCAM (activated leukocyte cell adhesion molecule)
- PTK2 (protein tyrosine kinase 2)
- CAPN2 (calpain 2)
- RPL8 (ribosomal protein L8)
- RPS27A (ribosomal protein S27a)
- SDC4 (syndecan 4)
- TMEM263 (transmembrane protein 263)
- APLP2 (amyloid beta precursor like protein 2)
- DSG2 (desmoglein 2)
- RPL34 (ribosomal protein L34)
- TXNRD1 (thioredoxin reductase 1)
- RAB11FIP1 (RAB11 family interacting protein 1)
- RHOA (ras homolog family member A)
- CALM2 (calmodulin 2)
- KRT7 (keratin 7)
- ITGB1 (integrin subunit beta 1)
- CTSB (cathepsin B)
- ANKRD28 (ankyrin repeat domain 28)
- LAMC2 (laminin subunit gamma 2)
- CCNI (cyclin I)
- ERBIN (erbb2 interacting protein)
- CALU (calumenin)
- ELF3 (E74 like ETS transcription factor 3)
- CD55 (CD55 molecule (Cromer blood group))
- EPCAM (epithelial cell adhesion molecule)
- PARD3 (par-3 family cell polarity regulator)
- RPL32 (ribosomal protein L32)
- EMP1 (epithelial membrane protein 1)
- CD44 (CD44 molecule (IN blood group))
- DSCAM (DS cell adhesion molecule)
- MAP4 (microtubule associated protein 4)
- VGLL3 (vestigial like family member 3)
- SGMS2 (sphingomyelin synthase 2)
- CTNNA1 (catenin alpha 1)
- EPS8 (EGFR pathway substrate 8, signaling adaptor)
- ARL6IP1 (ARL6 interacting reticulophagy regulator 1)
- ZFAND3 (zinc finger AN1-type containing 3)
- BLZF1 (basic leucine zipper nuclear factor 1)
- S100A10 (S100 calcium binding protein A10)
- IFI27 (interferon alpha inducible protein 27)
- RNF19A (ring finger protein 19A, RBR E3 ubiquitin protein ligase)
- TACSTD2 (tumor associated calcium signal transducer 2)
- RYBP (RING1 and YY1 binding protein)
- NFKB1 (nuclear factor kappa B subunit 1)
- P4HB (prolyl 4-hydroxylase subunit beta)
- CD2AP (CD2 associated protein)
- TXNIP (thioredoxin interacting protein)
- G2E3 (G2/M-phase specific E3 ubiquitin protein ligase)
- NIPBL (NIPBL cohesin loading factor)
- LAMB3 (laminin subunit beta 3)
- MARCHF6 (membrane associated ring-CH-type finger 6)
- RAB7A (RAB7A, member RAS oncogene family)
- MDK (midkine)
- OSMR (oncostatin M receptor)
- ARF1 (ARF GTPase 1)
- FTH1 (ferritin heavy chain 1)
- KRT8 (keratin 8)
- F11R (F11 receptor)
- EXT1 (exostosin glycosyltransferase 1)
- LDHA (lactate dehydrogenase A)
- MBNL1 (muscleblind like splicing regulator 1)
- IL6ST (interleukin 6 cytokine family signal transducer)
- GPRC5A (G protein-coupled receptor class C group 5 member A)
- JUN (Jun proto-oncogene, AP-1 transcription factor subunit)
- NAMPT (nicotinamide phosphoribosyltransferase)
- ZFAND6 (zinc finger AN1-type containing 6)
- TBL1XR1 (TBL1X/Y related 1)
- ABL2 (ABL proto-oncogene 2, non-receptor tyrosine kinase)
- SKP1 (S-phase kinase associated protein 1)
- EEF2 (eukaryotic translation elongation factor 2)
- SEMA3A (semaphorin 3A)
- KLF6 (KLF transcription factor 6)
- MEF2A (myocyte enhancer factor 2A)
- ANTXR2 (ANTXR cell adhesion molecule 2)
- RPS15 (ribosomal protein S15)
- MDM2 (MDM2 proto-oncogene)
- TFG (trafficking from ER to golgi regulator)
- SMURF1 (SMAD specific E3 ubiquitin protein ligase 1)
- SEC31A (SEC31 homolog A, COPII component)
- SVIL (supervillin)
- SLC38A1 (solute carrier family 38 member 1)
- FAM3C (FAM3 metabolism regulating signaling molecule C)
